Gene list: DDT
Organism: Homo sapiens
Source: Harmonizome dataset CM4AI KOLF21J CRISPRi Gene Perturbation Atlas
Set type: gene perturbation
Association: gene-gene perturbation associations by differential expression of gene A following perturbation of gene B
Measurement: gene expression by RNA-seq
A chlorophenylethane that is 1,1,1-trichloro-2,2-diphenylethane substituted by additional chloro substituents at positions 4 of the phenyl substituents. It is a commonly used organochlorine insecticide. (Chemical Entities of Biological Interest Ontology, CHEBI_16130)

Increased expression (255):
IL25 LIX1 KLHL1 TBXA2R STX11 TNIP3 PCDHB8 SLC6A3 PCDHGA2 CYP3A43 OR10A6 SBSN PRB4 KCNK9 OR1R1 CLDN22 LMOD2 CIBAR2 MC4R ZNF503 SIX2 FAM187B MYBPC3 PAX8 DNM3
CASP4 CYP11B1 GLYAT CDH5 SIGLECL1 ZNF749 ANKRD22 PRELP PIWIL3 LILRA6 SIRPB1 CD69 TTLL8 DPPA3 S100A1 HBB IL2RG GRP SPACA3 FAM9C OR6J1 UMODL1 MUC5B C9orf152 FGF7
OLIG3 SIGLEC1 UCN2 DIRAS2 GIMAP4 SLC23A3 CA6 BIRC3 GCKR FGF3 LOC124905976 AVPR1A GPX5 PNLIPRP3 SPIC ASB11 NUP35 SMPX CYLC1 OR1C1 OXSR1 GBP4 DDC FAM90A12 ERLN
LITAFD H4C15 GNG5B SERTM2 TMEM270 CBY2 GMCL2 UGT2A1 LTF PRG4 MAGEB2 DMP1 RPS16 GIPC3 LIPF RLBP1 TAS2R3 RNF151 SRL CLEC3A C1orf162 IL4 TAS1R2 OOSP1 SAA2
CLDN24 CCR7 TCF23 RASAL3 GZMM GDF10 CFHR3 CD244 WFIKKN2 MRPL17 C8orf89 OR3A3 CEACAM16 C8G NRN1L GFRAL AGR2 MAPK11 MAGED4B WDFY4 MT1M PATE2 GCM1 PDC PCDHGB4
AKR1B10 DRD1 MEFV SULT2A1 BPIFB1 RTBDN DEFB107B TAT DKK4 DSC1 IL1B C18orf63 EDN2 CHI3L1 RGCC MRGPRE DLX2 CTSS SLC18A1 LRRC31 PASD1 CTRB2 CLEC18A IL17F CEBPE
NLRP6 OR52N4 TEX29 LY6G6C KCNA5 CLEC2B GPR142 GOLGA8Q HAND2 SLC34A1 SLC34A3 HMGB4 LHX2 NOBOX TMEM87B STOML2 HYPK CC2D1A EPS8 RWDD1 PC RAB11B COPG1 SPSB3 TRIM72
TOB1 ZFP2 RPS3A LIX1L ENTPD7 SUPT4H1 PHF8 UBAP1 SMKR1 PRSS50 TCTN1 CEP162 LTAP1 IL17RE KIF3C MAP2K4 GLI1 ZNF3 FBXO42 TSLIG3B DGKH ARHGAP42 TMEM272 GREM1 CRIP3
PTGER1 PTPN4 MORN1 CYP7B1 EMC6 PSMD8 FXYD5 PRKG1 LRRC37B GPATCH2L DENR PIAS1 GOT1 NOP2 KRT19 PIAS4 BTN2A2 MAN2A1 TPH2 CFAP95 PNPLA6 DNAAF9 MAD2L1 LIPT1 NLRX1
ANTKMT ROCK1 TSLIG3A TBC1D22A CCDC88A CLPX PITPNM3 ZNF891 DPM2 BAK1 PRDX1 NOC2L CPEB4 ZNF703 IZUMO4 P2RX3 MYL10 MINAR2 FCN3 LY6K ARL14EPL SSX2IP F7 PDLIM2 VPS33B
SDHAF4 RABGAP1L PARP12 ANAPC1 HENMT1

Decreased expression (120):
- DDT (D-dopachrome tautomerase)
- RIPPLY2 (ripply transcriptional repressor 2)
- PRRT3 (proline rich transmembrane protein 3)
- BAAT (bile acid-CoA:amino acid N-acyltransferase)
- ANXA1 (annexin A1)
- CHRNG (cholinergic receptor nicotinic gamma subunit)
- ASMT (acetylserotonin O-methyltransferase)
- B3GNT5 (UDP-GlcNAc:betaGal beta-1,3-N-acetylglucosaminyltransferase 5)
- PRDM12 (PR/SET domain 12)
- REELD1 (reeler domain containing 1)
- NAT16 (N-acetyltransferase 16 (putative))
- NUTM2D (NUT family member 2D)
- TECRL (trans-2,3-enoyl-CoA reductase like)
- CCDC158 (coiled-coil domain containing 158)
- HBA1 (hemoglobin subunit alpha 1)
- PCDHGB3 (protocadherin gamma subfamily B, 3)
- VPREB3 (V-set pre-B cell surrogate light chain 3)
- GPAT3 (glycerol-3-phosphate acyltransferase 3)
- CCR8 (C-C motif chemokine receptor 8)
- CALCA (calcitonin related polypeptide alpha)
- SLC35D3 (solute carrier family 35 member D3)
- FOLR1 (folate receptor alpha)
- RBM15 (RNA binding motif protein 15)
- APOBEC4 (apolipoprotein B mRNA editing enzyme catalytic polypeptide like 4)
- SPINK6 (serine peptidase inhibitor Kazal type 6)
- CABP4 (calcium binding protein 4)
- TRIM15 (tripartite motif containing 15)
- DNAJC10 (DnaJ heat shock protein family (Hsp40) member C10)
- DRC7 (dynein regulatory complex subunit 7)
- SLC36A3 (solute carrier family 36 member 3)
- TMEM253 (transmembrane protein 253)
- GCNT3 (glucosaminyl (N-acetyl) transferase 3, mucin type)
- CHRNA6 (cholinergic receptor nicotinic alpha 6 subunit)
- CENPT (centromere protein T)
- SCIN (scinderin)
- CLEC19A (C-type lectin domain containing 19A)
- ACBD3 (acyl-CoA binding domain containing 3)
- UEVLD (UEV and lactate/malate dehyrogenase domains)
- MT1F (metallothionein 1F)
- MAPRE3 (microtubule associated protein RP/EB family member 3)
- PIGF (phosphatidylinositol glycan anchor biosynthesis class F)
- STYX (serine/threonine/tyrosine interacting protein)
- ZNF879 (zinc finger protein 879)
- ITPRID2 (ITPR interacting domain containing 2)
- GRPEL1 (GrpE like 1, mitochondrial)
- SLC38A7 (solute carrier family 38 member 7)
- COX11 (cytochrome c oxidase copper chaperone COX11)
- PLXNA2 (plexin A2)
- FAM135A (family with sequence similarity 135 member A)
- CDCA4 (cell division cycle associated 4)
- SMPD3 (sphingomyelin phosphodiesterase 3)
- TSPAN16 (tetraspanin 16)
- NCOR2 (nuclear receptor corepressor 2)
- FRS2 (fibroblast growth factor receptor substrate 2)
- TTC39B (tetratricopeptide repeat domain 39B)
- ATP9A (ATPase phospholipid transporting 9A)
- ZNF799 (zinc finger protein 799)
- CAPN15 (calpain 15)
- TRMT61A (tRNA methyltransferase 61A)
- ABCC1 (ATP binding cassette subfamily C member 1 (ABCC1 blood group))
- SOCS1 (suppressor of cytokine signaling 1)
- HLA-DOB (major histocompatibility complex, class II, DO beta)
- VEGFD (vascular endothelial growth factor D)
- CMTR2 (cap methyltransferase 2)
- GLI3 (GLI family zinc finger 3)
- ECHDC2 (enoyl-CoA hydratase domain containing 2)
- FBXW7 (F-box and WD repeat domain containing 7)
- F2R (coagulation factor II thrombin receptor)
- SH3TC2 (SH3 domain and tetratricopeptide repeats 2)
- DALRD3 (DALR anticodon binding domain containing 3)
- MRPS11 (mitochondrial ribosomal protein S11)
- DORIP1 (dopamine receptor interacting protein 1)
- TENM4 (teneurin transmembrane protein 4)
- BOK (BCL2 family apoptosis regulator BOK)
- ADAMTS15 (ADAM metallopeptidase with thrombospondin type 1 motif 15)
- PLXNB2 (plexin B2)
- PDZRN4 (PDZ domain containing ring finger 4)
- RPS29 (ribosomal protein S29)
- AP1M1 (adaptor related protein complex 1 subunit mu 1)
- SOX12 (SRY-box transcription factor 12)
- SMS (spermine synthase)
- PTPRD (protein tyrosine phosphatase receptor type D)
- FAM167A (family with sequence similarity 167 member A)
- IRF2-DT (IRF2 divergent transcript)
- SLC39A10 (solute carrier family 39 member 10)
- ZNF497 (zinc finger protein 497)
- LOC728743 (zinc finger domain-containing protein LOC728743)
- RNF125 (ring finger protein 125)
- GTPBP3 (GTP binding protein 3, mitochondrial)
- IER5 (immediate early response 5)
- VPS52 (VPS52 subunit of GARP complex)
- ADRA2C (adrenoceptor alpha 2C)
- NR1I2 (nuclear receptor subfamily 1 group I member 2)
- ERVV-2 (endogenous retrovirus group V member 2, envelope)
- CAMK2A (calcium/calmodulin dependent protein kinase II alpha)
- LOC124902436 (talanin)
- AKR7L (aldo-keto reductase family 7 like (gene/pseudogene))
- HDX (highly divergent homeobox)
- FGD6 (FYVE, RhoGEF and PH domain containing 6)
- MON1B (MON1 vesicular trafficking associated B)
- CPNE1 (copine 1)
- SULF1 (sulfatase 1)
- L2HGDH (L-2-hydroxyglutarate dehydrogenase)
- SPDYE2B (speedy/RINGO cell cycle regulator family member E2B)
- HLA-G (major histocompatibility complex, class I, G)
- GGA3 (golgi associated, gamma adaptin ear containing, ARF binding protein 3)
- TBL1XR1 (TBL1X/Y related 1)
- OBSL1 (obscurin like cytoskeletal adaptor 1)
- UNC119B (unc-119 lipid binding chaperone B)
- PAK1 (p21 (RAC1) activated kinase 1)
- KIF3A (kinesin family member 3A)
- FRRS1L (ferric chelate reductase 1 like)
- ACTR1B (actin related protein 1B)
- ITSN2 (intersectin 2)
- ABCD1 (ATP binding cassette subfamily D member 1)
- ZNF502 (zinc finger protein 502)
- PALD1 (phosphatase domain containing paladin 1)
- NMB (neuromedin B)
- ATP5PB (ATP synthase peripheral stalk-membrane subunit b)
- DHRSX (dehydrogenase/reductase X-linked)
